LIVF001-018
Homo sapiens, Harmonizome dataset LINCS L1000 CMAP Chemical Perturbation Consensus Signatures

Set type: small molecule perturbation
Association: gene-small molecule associations by differential expression of gene following small molecule perturbation
Measurement: gene expression by L1000 assay

Increased expression (272):
TIAM1, ABHD6, SLC37A4, PRKCH, KCNK1, P4HTM, KIAA0753, EVL, TBC1D9B, GNPDA1, ATP6V1E1, CDH16, IDE, CCDC198, SQOR, NCK2, ENOPH1, RAB4A, ASAH1, PPFIA2, MYCN, FXYD2, RAB11FIP2, RNF125, NSDHL,
SVEP1, RPS5, ASPA, DENND2D, SLA, DNASE2, SPINT1, FZD5, CD1D, GGCT, TNFAIP8, TLCD3A, TSPAN4, SH2D1A, CA11, HS1BP3, FBLN1, TAC3, RAB11FIP3, MIPEP, GM2A, RIMBP2, POLR1D, KRT1, ESRP2,
GAS7, ACSL1, UAP1L1, LGALS2, SPON2, CHSY1, DDC, EML1, IRF9, ADAP1, CD5, PDZK1, FCMR, SEMA3F, BCAP31, ARHGEF3, BCL11B, PLA2G7, CLCN7, TDRD3, IMPA2, HPS1, CDK18, IPCEF1, HAT1,
LIN7A, RCAN3, NEUROD6, PDK3, LPIN1, TMEM120B, PMM1, SLCO3A1, MAST2, MATN1, PPIB, CCL25, SLC6A13, IL16, SHMT2, ATP6V0C, LHX1, DNASE1, GPNMB, MFSD12, KHK, C1QTNF3, CCNB1IP1, MMP19, ACKR5,
CD244, LRP2, ZNF91, ABHD17A, TEX13B, GRM1, TTC9, RENBP, PPM1H, RAB3IL1, FDFT1, STAB2, PI4KA, CD8A, TCTN1, PLIN4, ARSL, PDIA2, GPHN, SLC7A8, TRHDE, IFITM1, SMPDL3A, DSCAM, NEURL1,
ATP6V1F, PITPNA, DDN, CHGA, PLCB1, SULT1C2, KLRK1, SLC10A2, SFRP1, PEG3, HSD17B1, ATXN1, SLC29A3, KL, FBXO42, IL17RB, MACROH2A2, VGLL1, HS3ST2, NIPAL2, IL22RA1, CERS6, TECR, ATP6V0D1, CEL,
ATP6AP1, ITPA, AP1G2, BHLHE40, EOLA1, MR1, CUBN, CHPF, EPCAM, CLCNKB, KRT75, INSIG1, LLGL2, DENND1C, RAB33A, GSE1, ZNF419, DENND1A, BCL2L2, ICAM3, GABRA1, CRABP2, CTRB2, STXBP2, EFR3B,
ADCY1, CFAP74, EXT2, NDUFA6, COBLL1, GALNT11, ELOVL1, AKAP8L, OSBPL10, LGALS3, SCD, OGDH, KCNAB2, ADCY3, GZMM, ACTG2, CLN3, ST14, IDS, GRM3, UNC5B, TCTN3, INAVA, EMX2, C1orf116,
GDF15, IL18, TRPM4, MOCS2, EOLA2, S100G, DECR2, TOX3, RTL8C, MOSPD1, GRM2, KRT85, NSMAF, TMT1A, ITGAL, GMDS, SLC1A3, CHN2, STUM, NOP10, SNRPB, ANKS1A, CXCL14, GET3, CRYL1,
DIRAS2, ELMO3, ZNF778, APOE, MSRB1, CDK3, HP1BP3, NDUFB8, SSR4, MIR124-1HG, BACE1, SEPTIN11, CRCT1, SSTR2, SDC1, TMEM51, MZF1, NRGN, STXBP1, EMC6, CD36, CXCR6, FLCN, FBXW4, RAP2A,
NMNAT2, GJD2, SLC8A2, UNC93A, CTNNBIP1, RASGRF1, SLCO4A1, HAND1, EVPL, SLC25A6, SDF4, MREG, CDS1, TOP3B, EML4, HMGB3, RIPK2, GAD2, AKR1A1, RPL26, KCNN1, ZMAT4

Decreased expression (272):
DERA, KDM3A, ADI1, GADD45B, ADGRE5, WBP11, TCF4, CCT5, SLC35G2, FAM50B, CABYR, DTNA, HBE1, NCK1, HOXD13, GLCE, POU4F1, PSIP1, POLR2I, TIMP1, TPTE, RAG1, NR3C2, DMRT1, MCF2,
LRP1B, GRK5, PMP2, EIF3K, AKAP3, NRIP3, CHPT1, GPATCH1, SETD1A, TAF7L, LAMA4, NTNG1, ABCB6, SOCS2, RANBP6, ASPM, RNF17, GPATCH4, NUP88, OLIG2, ADAMTS7, MSTN, ADAM23, ETNPPL, OPN3,
TMCO6, GAB1, ZXDB, DIRAS3, MYOM1, TCL1A, PGK2, PRMT2IP, NFE2L2, PLSCR4, CYP21A2, KCND2, TPI1, NEK1, SCN1A, ANKRD7, IMPDH1, C9orf78, STRAP, RASL12, ECEL1, ECI2, TMEM156, EXOC6B, PHLPP1,
ARL4A, PDHA2, CCDC181, SUSD5, RPRM, SRI, GSPT2, STAG3, PSME4, ALOX5, STRN, SRBD1, TRIP13, PRSS21, SLPI, BMP7, TRPM1, EMSY, UCHL1, THADA, GAS8-AS1, DNAJC2, HOXB7, TSHZ2, C10orf88,
WNT5A, PCDHGB4, SCN9A, CHI3L2, RSF1, AVIL, BCAN, CCDC91, ANKRD36, FIRRM, RNF32, ITIH4, HTRA2, CYSLTR1, PIP5K1B, TFR2, PNMT, PRKAA2, MEIS2, MYBPC1, MTA1, C1RL, PDCD1LG2, STAG1, CFH,
IL3RA, ADCY10, GPR17, TRAF2, HSD17B3, RAP1GDS1, AQP4, ZEB1, PTBP2, DDX4, DNAJC13, IL2RA, NME7, PTCD3, TBCB, TMEM147, HDAC9, PLOD2, GNAT3, EDEM1, NEIL1, PRKCA, GFM1, IFT70A, CPEB1,
PAPOLB, PAPSS2, NPEPL1, HLTF, TREM1, STK32B, STK38L, ZNF345, SMR3B, TRAPPC3, TRIP6, GRAMD1C, IMMT, LSM14A, PTGDR, FEM1C, ATF7IP, ACRV1, GLYR1, A4GNT, EGLN2, LRRC31, IDI2-AS1, TUFM, KDM4D,
CETN1, KRIT1, ANGPT2, CYP7A1, PKD2L2, CEP68, RRH, TULP2, TM7SF3, NOX4, SLC25A31, PPP1R13B, MT2A, TBCCD1, RUBCNL, TSC22D4, ASIC3, DDX47, OSBPL11, ZC3H14, EGLN1, ACSL6, MACIR, TNFSF11, ZPR1,
SLC26A3, HYI, MT1M, GAGE1, SYNC, PDE3A, DAZL, USP39, MAGEA4, RPE65, IRF1, HMG20A, MPZ, SCGB2A1, AFAP1, DEPP1, NR4A2, LY75, RASA2, CPSF6, XPO1, ORC2, RLBP1, AUNIP, SPAG16,
CEP72, RAD52, PMS2P5, TAL1, CLIP2, ATXN3, NXPE4, CDS2, NECAP2, FSCN3, EIF2B4, MASP1, HIF1AN, SHCBP1L, NAMPT, MYCBP, TNFAIP2, NIPBL, CCT4, CATSPERB, MKLN1, TMEM121, HS3ST3A1, IZUMO4, RRN3,
GPR75, KCNG2, ZNF41, DNAH17, SSPN, DDX27, HAS2, TPM1, CYP11B1, VAMP1, SNAPC3, MAMLD1, PRDM13, OPTN, CPS1, TCF3, C2orf42, SH3BGR, TSPAN12, TAF7, KIF24, SIK1
